Gene list: Mouse Direct Pathway Spiny Projection Neuron Markers PMID30811995
Species: Homo sapiens
Database: Enrichr library HDSigDB Human 2021
Study: PMID:30811995
Set type: gene signatures collected for Huntington's disease research
Resource: https://www.hdinhd.org/

Genes (433):
ABCB7, ABL2, ABRACL, ACADM, ACTA2, ACTN1, ACTR10, ACTR2, ACTR3, ACTR3B, ACTR6, ACVR1C, ADAM9, ADGRL4, ADSS2, AEBP2, AHNAK, AIMP1, AKAP9, AKR1E2, ANKMY2, ANKRD37, ANKRD49, ANKRD61, ANKS1B,
ANO3, AP3B1, AREL1, ARF1, ARF4, ARHGEF15, ARL14EP, ARL15, ARMC1, ATF6, ATG12, ATL1, ATL2, ATP2B1, ATP5F1B, ATP6V0C, ATP6V1C1, ATP6V1H, ATXN1, BAIAP2, BCL11B, BCL2, C1GALT1C1, C8orf44-SGK3, CA12,
CAB39, CACNA2D3, CACNB4, CACYBP, CALHM5, CALM2, CALM3, CAMK2N1, CAPZB, CASQ2, CAVIN1, CBR3, CBX2, CCDC149, CCDC91, CCM2, CCNH, CCNQ, CCT6A, CD302, CD93, CDC5L, CDK17, CDPF1, CDYL2,
CELF1, CEP126, CFAP20, CGNL1, CHMP5, CHN1, CHTOP, CIAO1, CLMP, CLSPN, CNBP, CNIH4, CNOT7, CNOT8, CNST, CNTNAP3, CNTNAP3B, CNTNAP3C, COA6, COCH, COPB1, CP, CROCC, CRYBG3, CSTF2T,
CTTN, CYLD, CYP2C23P, CYP2S1, CYRIA, CYRIB, DAB1, DACH1, DAPK1, DDR2, DENND11, DGAT2, DGKH, DGKI, DHX15, DNAJA2, DNAJB11, DNAJB3P, DRD1, DTD1, DYNLT3, EBF1, EDN3, EFCAB10, EGR3,
EIF1AX, EIF1AY, EIF2S1, ELMO1, ELMOD1, EMC4, EMC7, ETF1, ETNK1, ETV3, EXOC3, EXTL2, FAM135B, FANCB, FBXO3, FGF20, FGF3, FNDC3B, FRA10AC1, FSTL5, G3BP2, GABRA4, GAD2, GALNT15, GCLC,
GCNT2, GDI2, GHITM, GPBP1, GPD1, GPM6B, GPR158, GPR17, GPR88, GPX1, GPX6, GRIA2, GRID1, GRIN2B, GRM1, GSKIP, GSN, GSTP1, GUCY1B1, H1-2, H2AZ1, HAT1, HMGN2, HNRNPAB, HOMER1,
HPCA, HPRT1, HSPA4, HSPA5, HSPE1, IDE, IDH3B, IER3IP1, IFT57, IK, IMMT, INSIG2, IPO11, IQGAP2, ITM2A, ITPKA, ITPR1, JCAD, JOSD1, KBTBD7, KCNA3, KCNAB1, KCNF1, KCNK2, KCNS2,
KHDRBS1, KIAA1143, KIF27, KLHL1, KLHL13, KLHL2, KLHL42, KRT9, LANCL1, LANCL3, LMO3, LRATD1, LRATD2, LRRC10B, LRRC4C, LRRK2, LSM1, LYRM4, LZTS1, MACROD2, MAGOHB, MAPK1, MBNL2, MCFD2, MED4,
MEIS2, METTL3, METTL4, METTL9, MFAP1, MFAP3, MFF, MFSD1, MGP, MMADHC, MORF4L2, MRPL16, MRPS2, MRPS31, MTLN, MTMR7, MTMR9, MTPN, MYL12A, MYL12B, MYL9, MYT1L, NAMPT, NAP1L1, NAP1L2,
NAP1L3, NCKAP1, NDFIP2, NDRG4, NDUFA12, NDUFA9, NDUFAF1, NDUFAF2, NDUFAF4, NDUFS8, NEDD4L, NEMF, NFYB, NOCT, NOL8, NOP10, NSG2, NUP88, OLA1, OPA1, OSBPL8, OSTC, P4HB, PCMTD1, PDE10A,
PDE4DIP, PDE7B, PDIA3, PDP1, PDPK1, PDPK2P, PDZD2, PFKFB3, PIK3C3, PIK3R4, PJA2, PLAAT1, PLD5, PLPPR4, PLRG1, PML, PNMA2, PNRC1, POMP, PPP1CB, PPP2CA, PPP2R2A, PPP3CA, PPP3CB, PPP3R1,
PPP4R4, PPTC7, PRKACB, PRKCB, PRKCH, PSMA6, PSMD10, PTCHD1, PTCHD4, PTDSS1, PTPN5, PTPRB, QPCT, RAB3C, RAB40A, RAB40AL, RAB40B, RAD23B, RAMAC, RAMACL, RANBP2, RARS1, RBBP7, RBMS3, RBP1,
RCN3, RELN, RGS4, RGS8, RLIM, RMND5A, RNF113A, RNF14, RNF34, ROR1, RPF2, RPL3, RPS6KA5, RRAGD, RSL1D1, RTL8A, RTL8B, RTL8C, SACS, SCN3A, SCRN1, SEC14L1, SEC23A, SEC23IP, SELENOM,
SEMA3A, SEMA3B, SFXN1, SGK3, SH2D5, SLC9A5, SLCO1A2, SLFN5, SLITRK4, SLMAP, SMARCA1, SNRPD1, SPCS3, SPIN1, SPOCK3, SPRED1, SRGN, SRSF3, ST6GALNAC5, STK26, STK32A, STRN, SUB1, SYNE1, SYNPR,
SYT9, TAF9B, TCAF1, TCEAL3, TCEAL5, TCEAL7, TDRP, TEK, THEM4, THSD7B, TIAM2, TINAGL1, TMEM123, TMEM200B, TMEM68, TMX3, TOMM22, TOMM70, TPD52L1, TPM1, TRAM1L1, TRAPPC13, TRIM23, TRIM35, TTC27,
TTC9, TUSC3, TXNRD1, UACA, UBB, UBC, UBL3, UBTF, UBXN2B, UMPS, UNC13C, USP29, UST, VAPA, VAT1L, WASL, WDR24, WDR77, XXYLT1, YAE1, YBX1, YIPF5, YPEL5, ZBTB11, ZC2HC1A,
ZC3H15, ZFAND6, ZHX1, ZIK1, ZNF266, ZNF561, ZNF562, ZRANB3
